Organism: Homo sapiens
Source: Enrichr library L1000 Kinase and GPCR Perturbations
Set type: genes differentially expressed after knockdown, knockout, mutation or overexpression of the named gene
Resource: https://clue.io/

Up-regulated or higher (300):
ABCA2, ABHD6, ABI3BP, ACAN, ACTG1, ACTL6B, ADAM11, ADD1, ADGRL3, ADRB1, ADRB3, AFDN, AK4, AMN, ANGEL1, ANKRD11, ARFIP1, ARNT, ASB4, ASCL2, ATP1A3, AVP, BAZ2A, BSDC1, C12orf43,
C1orf116, C22orf31, C2orf42, CACNA1B, CALD1, CAMK1G, CAMKK2, CAPN10, CASKIN2, CBFA2T2, CBLB, CCDC134, CCDC70, CCDC87, CCNG2, CCNT1, CD7, CDC42EP2, CDKN1A, CDKN2D, CEP250, CHAD, CHAT, CHN1, CHRNE,
CHST8, CLEC11A, CLTCL1, CNPY3, COPE, COQ7, CPLX2, CRHR1, CRYGA, CSNK1D, CSPG5, CTDSP1, CUL3, DCHS2, DCTN5, DDIT4, DENND5B, DHRS2, DNM2, DRD2, DRD4, DTX3, DYM, ECHDC3, EDA,
EDN3, EEA1, EHD1, EIF5B, ENTPD4, EPN2, ERICH1, ESR2, EXTL1, EZR, FAM120C, FOXO3, FSTL4, G3BP2, GAB1, GABRB3, GBF1, GCKR, GCNT1, GFI1, GFRA2, GLOD4, GMPPB, GNA12, GNAT2,
GP9, GPHN, GPR12, GPR68, GPX1, GRIN1, GRM8, GTPBP1, GTPBP2, H4C7, HAND2, HDLBP, HINFP, HLA-B, HMGCR, HOXB8, HOXC13, HS6ST1, HSD17B7, IDUA, IFNW1, IFRD1, IGKC, IGKV1-5, ING4,
INO80B, INSIG2, ITM2B, JAK3, JAKMIP2, JMJD6, JUNB, KCNC1, KCNJ10, KDELR2, KDM4B, KDSR, KHDC4, KIAA1614, KIF5C, KLF17P1, KRIT1, LARP1, LCAT, LGI2, LHX2, LHX5, LIMK2, LIN7A, LINC01711,
LOC647070, LOC729164, LRRC59, LRRFIP1, LYPLA2, MACROH2A2, MAEA, MAMLD1, MANBA, MAP2K7, MAP4, MAPK8IP1, MAPRE3, MAST2, MBD1, MEAK7, MED16, MGAT5, MINDY3, MINK1, MLLT1, MRPL2, MRPL52, MVP, MYBPC3,
MYD88, MYL12B, MZF1, NAT8, NECTIN2, NEK7, NEU2, NFYC, NMNAT2, NPFFR1, NRG2, NXF2, OR7A10, P2RX6, PADI2, PAFAH2, PAPOLB, PAX7, PCDHGA3, PCDHGC3, PCMT1, PDE6A, PDGFA, PDZD7, PIGZ,
PIM2, PINK1, PITPNM1, PIWIL2, PKNOX1, PLA2G2F, PLA2G6, PLCH2, PLEKHA6, PLEKHA8P1, PLP2, PMVK, POMT1, POR, POU2F2, POU3F3, PPIL6, PPP1CA, PPP1R10, PPP1R2C, PRKAR1B, PROS1, PRRC2A, PUM1, PYGO1,
RABEP2, RASAL2, RCE1, RGS6, RNF114, ROM1, RPLP2, RPS6KB2, RSPH6A, SBF1, SCAF11, SCNN1B, SCRT1, SEPTIN4, SFXN3, SH3TC2, SH3YL1, SHMT1, SLC12A4, SLC13A4, SLC2A11, SLC35E1, SLC35H1, SLC52A2, SMARCA5,
SMCP, SNCB, SNRNP200, SPG11, SQSTM1, STAM2, STC1, STK17A, SUN2, SUSD6, TACR3, TBCC, TBX4, TCF7, TCP1, TDG, TDRKH, TLE5, TLR6, TM4SF5, TMEM59L, TMEM87A, TNIP2, TNK2, TOM1L2,
TP73, TRIM17, TRIM31, TSC22D3, TSR2, TTPAL, TUSC2, UNKL, USP4, UTY, VAMP5, VGLL1, VPS53, WDTC1, YEATS2, YIPF3, ZC3H3, ZFYVE21, ZIM2, ZNF391, ZNF510, ZNF668, ZNF76, ZNF787, ZZEF1

Down-regulated or lower (300):
SLC6A2 CREBBP UBA3 CHAF1A NSMCE4A WASHC4 PTTG3P H2BC17 DGKE HSD17B11 RPL10A PTTG1 TIAM1 LINS1 AMELY EXTL2 H2BC13 POSTN ZBP1 ZNF343 RPS3A COPS7B TSN KIF22 LYN
DCLRE1B SLC17A1 MAP3K14 ADAM5 MCM3AP IFNA6 E2F4 ADPGK SECTM1 ZW10 RPL41 P2RY10 SCN5A CNGB3 TIMM17A TRPC6 GYG1 TYMS NRAS AKIRIN2-AS1 NR2F2 PDPR TNFRSF14 RPS24 ARMC8
IFNA10 ZNF768 MAPKAPK5-AS1 FABP2 ZNF749 LOC100507619 HEMK2 RPL7A LOC100506469 PSMC2 SHCBP1L NACA2 AAGAB PFAS NRF1 CCDC144A CYP21A2 FGF23 METTL4 RPL12 AP3M2 B3GALT1 FLRT1 MAGEC2 FANCI
INHBC UQCRH IL22 ZFP2 FASTKD2 BACE2 SLC25A30 GGA1 RRP15 LOC100128640 MRPS12 MMP27 MSH4 ITSN1 ADGRV1 MRPS27 BCAS3 FOXE3 TRIM37 NUDT21 STAP2 ISG20L2 CLNS1A RCAN3 B4GALT4
COL1A1 ITGAE THAP11 CRELD2 PRO2012 NKIRAS2 NUP85 SRRD NEDD8 MUC8 BTN2A1 RPS4X MTRR CCDC22 STK16 SERPINB9 CYP20A1 NPY2R TROAP EEF1A1 CELA3A PPP1R26 IQSEC2 TSPY1 SPEF1
MRPS2 IFNAR1 RPLP0 SUPT4H1 FKBP6 SNHG20 CYP4A11 RPS18 CYTIP MSL1 FXN SSX2IP CRYZL1 GEMIN2 MORC1 AGTPBP1 DUS4L RBM15B TAS2R7 MLH1 RPA1 RHBDD3 MCF2L2 RPRD1A DLD
C1QL1 EDN1 SF3A3 KLF3-AS1 TXNRD2 AMBRA1 ZNF214 LOC100131510 RRH PVT1 HNF1A UPF3A DNMT3L ACAP2 SLC28A1 SLC25A31 FLT3LG POLR2I MED9 ENOPH1 TFIP11 EPB41L5 CHRNA2 NCLN OCLM
PMPCB RPL17 STIL AKAP6 ADCY10 KIAA1549L PCDH11X MTMR7 RPL39 SENP6 ZNF263 IL27RA TIMM8A GPR32 IL36G ALDH8A1 ANKRD26 MYO1A TTK BNC2 CASP8 RPSA ERCC6L ZNF835 EPHA5
ZNF3 DIAPH2-AS1 TRIP12 DLGAP2 NELL1 E2F1 PISD COPS5 MGC4859 IARS2 RPL23A GFRA1 TCAP TAF6L RPS27 PHF7 ATP5MC3 EIF3H SHLD2 ZNF287 ELK4 HADH THUMPD2 ETF1 FANCA
SCN2B U2SURP SH2D3A HMGB1 COG2 STRA6 BLOC1S1 TIPIN ABCG4 UBE3A ORC2 ANAPC13 LINC00115 PRKCA POLR2L CRADD MAN1A2 CMC2 RNF2 ST20 CEP41 RANBP1 ADAMTS7 RPA2 MTOR
FOXL1 ANP32CP CFB RPL27 KCTD9 GON4L RPS23 EXOSC2 CDC45 LBR CDC25C RFC5 TRMT61A RPL37 RRS1 LINC00472 RPL9 KIF2C METTL17 MED27 IPO9 GPR107 POLR2K UBR5 LINC00652
TSBP1 ZC3H13 MAF PLGRKT MAGEB1 USP49 NUP58 SCNN1D SETD4 RPS12 LINC00837 CNTLN SMC2 NCKIPSD RPS6 MTR SPO11 WT1-AS HUWE1 PKNOX2 WRAP73 SLC15A1 LPAL2 RFC4 MYBL1

Set: MASTL knockdown 96h PC3
